Gene set: L-Thyroxine (sodium salt pentahydrate)_SNU-1
Species: Homo sapiens
Database: Harmonizome dataset Tahoe Therapeutics Tahoe 100M Perturbation Atlas
Description: L-Thyroxine (sodium salt pentahydrate) perturbation in SNU-1 cell line (Tahoe Therapeutics)
Set type: drug perturbation
Association: gene-drug perturbation associations by differential expression of gene following drug perturbation
Measurement: gene expression by RNA-seq

Increased expression (100):
VCL, PTMA, PKM, SCD, GAPDH, AHNAK, BMP10, RPS6, EEF2, HSP90AB1, ENO1, HSP90AA1, EEF1A1, RPS8, UBC, STAT1, SSBP2, TJP1, HDAC9, RPS27A, PABPC1, MKI67, NFAT5, ZMYND8, HNRNPA1,
LOC112694756, EIF3A, TMSB4X, TPM4, EIF2AK2, HSPH1, HSPD1, LOXL3, RPLP1, SYNE2, PRDX2, ERO1A, SPATS2L, KPNB1, LDHB, HSPB1, ACTG1, EIF4A2, CAMKMT, MATR3, NAP1L1, S100A4, CRIM1, FAT1, ARL4C,
RPL31, HSPA8, POTEF, HEG1, RPL23, PDIA3, RPL13A, EEF1G, LOC102724023, LDHA, HNRNPU, CALM2, AMOTL2, PNPT1, RPLP0, PARP14, S100A6, PCBP2, DYNC1H1, PDE4B, CYB5B, CORO1C, BAZ1B, TOP2A, GNAS,
TXNIP, DNAJC5, TCF7L2, RPL8, RPL4, PPP1R15A, HSPA9, TRERF1, RHOA, ATAD2, SEMA3A, FBLN2, VMP1, RPLP2, ONECUT2, HNRNPM, HSPA5, PFN1, HDLBP, APP, YWHAZ, EVI5, IFI6, APLP2, DEK

Decreased expression (100):
- PDE4D (phosphodiesterase 4D)
- RBMS3 (RNA binding motif single stranded interacting protein 3)
- GBE1 (1,4-alpha-glucan branching enzyme 1)
- PRELID2 (PRELI domain containing 2)
- TXNRD1 (thioredoxin reductase 1)
- ZBTB20 (zinc finger and BTB domain containing 20)
- SMYD3 (SET and MYND domain containing 3)
- RTN4 (reticulon 4)
- GPHN (gephyrin)
- IMMP2L (inner mitochondrial membrane peptidase subunit 2)
- ANK2 (ankyrin 2)
- DUSP4 (dual specificity phosphatase 4)
- GLI2 (GLI family zinc finger 2)
- TRIO (trio Rho guanine nucleotide exchange factor)
- ZCCHC7 (zinc finger CCHC-type containing 7)
- SLC38A2 (solute carrier family 38 member 2)
- SQSTM1 (sequestosome 1)
- FLNB (filamin B)
- BTBD9 (BTB domain containing 9)
- JMJD1C (jumonji domain containing 1C)
- CACNB4 (calcium voltage-gated channel auxiliary subunit beta 4)
- DENND4A (DENN domain containing 4A)
- NF1 (neurofibromin 1)
- INPP4B (inositol polyphosphate-4-phosphatase type II B)
- MEF2A (myocyte enhancer factor 2A)
- PRRC2C (proline rich coiled-coil 2C)
- ASCC3 (activating signal cointegrator 1 complex subunit 3)
- MGAT5 (alpha-1,6-mannosylglycoprotein 6-beta-N-acetylglucosaminyltransferase)
- TMEM41B (transmembrane protein 41B)
- RBM39 (RNA binding motif protein 39)
- BRWD1 (bromodomain and WD repeat domain containing 1)
- ZNF217 (zinc finger protein 217)
- ZMYM2 (zinc finger MYM-type containing 2)
- MBD5 (methyl-CpG binding domain protein 5)
- TCF12 (transcription factor 12)
- SPAG9 (sperm associated antigen 9)
- MPP2 (MAGUK p55 scaffold protein 2)
- RFX7 (regulatory factor X7)
- TMEM14B (transmembrane protein 14B)
- PLPP3 (phospholipid phosphatase 3)
- RUNX1 (RUNX family transcription factor 1)
- DSCAM (DS cell adhesion molecule)
- DYM (dymeclin)
- VPS13A (vacuolar protein sorting 13 homolog A)
- EGFR (epidermal growth factor receptor)
- FBXL17 (F-box and leucine rich repeat protein 17)
- GSK3B (glycogen synthase kinase 3 beta)
- AGAP1 (ArfGAP with GTPase domain, ankyrin repeat and PH domain 1)
- TBC1D5 (TBC1 domain family member 5)
- NBEA (neurobeachin)
- MYCBP2 (MYC binding protein 2)
- KDM4C (lysine demethylase 4C)
- BCKDHB (branched chain keto acid dehydrogenase E1 subunit beta)
- TRIM44 (TRIM family member 44)
- EXT1 (exostosin glycosyltransferase 1)
- ATP9B (ATPase phospholipid transporting 9B)
- SLC25A26 (solute carrier family 25 member 26)
- HIVEP2 (HIVEP zinc finger 2)
- KLF3 (KLF transcription factor 3)
- DENND1A (DENN domain containing 1A)
- NCOR1 (nuclear receptor corepressor 1)
- SLC7A11 (solute carrier family 7 member 11)
- NCEH1 (neutral cholesterol ester hydrolase 1)
- SPIDR (scaffold protein involved in DNA repair)
- ADAM10 (ADAM metallopeptidase domain 10)
- TMEM65 (transmembrane protein 65)
- TSC22D2 (TSC22 domain family member 2)
- NIPBL (NIPBL cohesin loading factor)
- HJURP (Holliday junction recognition protein)
- FNDC3B (fibronectin type III domain containing 3B)
- MAP3K2 (mitogen-activated protein kinase kinase kinase 2)
- CD55 (CD55 molecule (Cromer blood group))
- CLTC (clathrin heavy chain)
- NBAS (NBAS subunit of NRZ tethering complex)
- ARB2A (ARB2 cotranscriptional regulator A)
- PTPRG (protein tyrosine phosphatase receptor type G)
- UBA6 (ubiquitin like modifier activating enzyme 6)
- ANO6 (anoctamin 6)
- COMMD10 (COMM domain containing 10)
- MEMO1 (mediator of cell motility 1)
- TPD52 (tumor protein D52)
- ERC1 (ELKS/RAB6-interacting/CAST family member 1)
- STRN3 (striatin 3)
- HERC4 (HECT and RLD domain containing E3 ubiquitin protein ligase 4)
- TNRC6B (trinucleotide repeat containing adaptor 6B)
- ZBTB10 (zinc finger and BTB domain containing 10)
- BCAS3 (BCAS3 microtubule associated cell migration factor)
- AKAP13 (A-kinase anchoring protein 13)
- NAMPT (nicotinamide phosphoribosyltransferase)
- CMSS1 (cms1 ribosomal small subunit homolog)
- N4BP2L2 (NEDD4 binding protein 2 like 2)
- HMBOX1 (homeobox containing 1)
- TASOR2 (transcription activation suppressor family member 2)
- RAB28 (RAB28, member RAS oncogene family)
- OSMR (oncostatin M receptor)
- RPL21 (ribosomal protein L21)
- PLEKHB2 (pleckstrin homology domain containing B2)
- TARS1 (threonyl-tRNA synthetase 1)
- COG5 (component of oligomeric golgi complex 5)
- EPRS1 (glutamyl-prolyl-tRNA synthetase 1)
